CRCGN011_HEPG2_24H:N14
Homo sapiens, Harmonizome dataset Carcinogenome Chemical Perturbation Carcinogenicity Signatures

2-(4-amino-2-nitroanilino)ethanol 10.65 um perturbation at 24 h in HEPG2 (Carcinogenome)

Set type: small molecule perturbation
Association: gene-small molecule perturbation associations by differential expression of gene following small molecule perturbation
Measurement: gene expression by L1000 assay

Increased expression (19):
PPARG MYLK ABHD6 PRKCH EVL PSMB8 TPD52L2 DIPK1A FZD7 MXRA7 ADH5 BIRC2 CYCS LYN SMARCE1 ACTA2 FPGS AMZ2 METRN

Decreased expression (49):
- LDHD (lactate dehydrogenase D)
- GTPBP8 (GTP binding protein 8)
- SLC35F2 (solute carrier family 35 member F2)
- MRPS16 (mitochondrial ribosomal protein S16)
- DNAJA3 (DnaJ heat shock protein family (Hsp40) member A3)
- CCNB2 (cyclin B2)
- OXA1L (OXA1L mitochondrial inner membrane insertase)
- PDHX (pyruvate dehydrogenase complex component X)
- TM9SF3 (transmembrane 9 superfamily member 3)
- LOC124907782 (dual specificity protein phosphatase 22)
- PCNA (proliferating cell nuclear antigen)
- GHR (growth hormone receptor)
- DNTTIP2 (deoxynucleotidyltransferase terminal interacting protein 2)
- APIP (APAF1 interacting protein)
- EXT1 (exostosin glycosyltransferase 1)
- HELLS (helicase, lymphoid specific)
- PROS1 (protein S)
- QSER1 (glutamine and serine rich 1)
- MAP4K4 (mitogen-activated protein kinase kinase kinase kinase 4)
- AZGP1 (alpha-2-glycoprotein 1, zinc-binding)
- STAM (signal transducing adaptor molecule)
- IL36R (interleukin 36 receptor)
- METTL4 (methyltransferase 4, N6-adenosine)
- HOXB2 (homeobox B2)
- EIF5 (eukaryotic translation initiation factor 5)
- IPO13 (importin 13)
- FBXO3 (F-box protein 3)
- ABCB7 (ATP binding cassette subfamily B member 7)
- CCNL1 (cyclin L1)
- FOS (Fos proto-oncogene, AP-1 transcription factor subunit)
- ZNF586 (zinc finger protein 586)
- NAT10 (N-acetyltransferase 10)
- SKI (SKI proto-oncogene)
- TRIM44 (TRIM family member 44)
- CPEB3 (cytoplasmic polyadenylation element binding protein 3)
- TSPAN9 (tetraspanin 9)
- DNAJC24 (DnaJ heat shock protein family (Hsp40) member C24)
- EHF (ETS homologous factor)
- PPP3CB (protein phosphatase 3 catalytic subunit beta)
- SLC22A17 (solute carrier family 22 member 17)
- CEP192 (centrosomal protein 192)
- ENDOU (endonuclease, poly(U) specific)
- NAXD (NAD(P)HX dehydratase)
- TBXAS1 (thromboxane A synthase 1)
- C2CD3 (C2 domain containing 3 centriole elongation regulator)
- CRISP3 (cysteine rich secretory protein 3)
- APEX2 (apurinic/apyrimidinic endodeoxyribonuclease 2)
- TMEM165 (transmembrane protein 165)
- PELI1 (pellino E3 ubiquitin protein ligase 1)
